Organism: Homo sapiens
Source: Enrichr library RNAseq Automatic GEO Signatures Human
Set type: genes differentially expressed between conditions of a GEO RNA-seq study

Up-regulated or higher (250):
ABCC5, ACAD11, ACADVL, ADAM10, ADAMTS1, ADD3, AHNAK, AIDA, ALCAM, ALS2CL, AMOT, ANKRD13A, ANTXR1, AP000769.1, AR, ARHGAP27, ARHGAP29, ARID5B, ARSD, ATP11C, ATP1B1, ATP2B1, ATP9A, AUTS2, BAMBI,
BCAM, BICDL2, BMF, BMPR2, BROX, BTG1, C1orf115, CALCOCO1, CALD1, CAMK2N1, CARNS1, CASZ1, CAVIN1, CCDC14, CCDC159, CCDC9B, CCNL2, CD59, CDK11A, CDR1, CELSR1, CIRBP, CLCN7, CLSTN3, CLU,
COL12A1, COL18A1, COL1A1, COL4A5, COL6A1, COL6A2, COLEC12, CSMD1, DDX17, DEGS2, DENND1B, DNMT3A, DOCK5, DSP, ECHDC2, EFNB2, ELF3, ENC1, ERBB2, EVL, FAM111A, FAT1, FKBP9, FLNB, FN1,
FOSL2, GABBR1, GALNT10, GALNT2, GALNT3, GATA2, GCLC, GOLGA8A, GOLGA8B, GOLIM4, GPC1, GRAMD4, GRB10, GRN, GTF2IP20, H6PD, HLA-A, HLA-B, HLA-C, HLX, HMGCS2, ID1, IGFBP3, IGSF3, IL17RC,
IL6ST, INPPL1, IRF6, ITGA3, ITGB4, ITM2B, JMJD7-PLA2G4B, JUN, KDM6A, KDM6B, KIFC2, LAMA5, LAMB2, LAMC1, LENG8, LGALS8, LGMN, LLGL2, LMO4, LPP, LRBA, LRP1, LTBP3, LTBP4, LTN1,
LUZP2, MANEA, MBD6, MCF2L, MEGF8, MIA3, MTARC1, MYLK, MYO15B, MYO5B, MYRIP, MYSM1, N4BP2L2, NAALADL2, NCOA3, NDRG1, NFAT5, NFIB, NFRKB, NIPAL3, NLGN1, NOTCH3, NPTXR, NRP1, NUMA1,
OGT, PARP14, PBXIP1, PIEZO1, PIK3R1, PILRB, PLA2G6, PLCH2, PLEKHB1, PLEKHH1, PLEKHH3, PLEKHM1P1, PLXDC2, PLXNA3, PLXNB3, PNPLA7, POLR2J3, PPARD, PRSS27, PSAP, PTK7, PTPRF, PTPRM, QKI, RBM5,
RCAN3, RETSAT, RGL2, RGL3, RHOB, RP11-124L9.2, RSRP1, RXRA, S1PR3, SAMD11, SC5D, SDC2, SDC3, SDC4, SECISBP2L, SELENBP1, SEMA3B, SEMA3C, SEZ6L2, SGSM2, SH3GLB2, SIDT2, SLC25A29, SLC38A10, SLC4A4,
SLFN5, SLPI, SORL1, SORT1, SPATA20, SPTAN1, SRCIN1, SSPOP, ST3GAL1, ST7, SYT4, SYTL2, TAPBP, TBC1D8B, THBS1, THNSL2, THOC2, TIMP2, TLE2, TM7SF2, TMC4, TMEM140, TMEM184C, TMEM59, TMEM59L,
TMSB4X, TNFRSF14, TNFSF15, TOM1L2, TP53INP1, TRIB2, TRIM45, TRIM56, TRPM4, TSC22D3, TUBA1A, TXNIP, WASH5P, WDR91, WNT5A, WSB1, YPEL2, ZC3H12A, ZFHX4, ZFP36L2, ZMYM3, ZNF462, ZNF467, ZNF862, ZNG1E

Down-regulated or lower (250):
ANP32B, CENPF, PRC1, MYC, RPL17, DNMT1, SCARB1, H2AX, WDR43, C19orf48P, SACK1D, CDC6, ILF2, KLK3, HDGF, SHMT2, ALYREF, PLK1, YBX1, XPOT, MCM2, MKI67, SERBP1, EIF3B, RPSA,
TCOF1, NT5DC2, SLC43A1, LDHA, DHFR, TKT, FBL, CCT5, MTHFD1, NOP56, ASPH, NCAPD2, RASSF3, KPNA2, GAMT, AHCY, DLAT, LRRC58, TONSL, HSPA8, RPL14, RPL35, NUP58, TFRC, ABCE1,
EIF3I, RACGAP1, HSPA9, SPAG5, VARS1, CCT2, PARP1, IRAK1, AC010970.2, SLC45A3, SLC25A10, INSIG1, ODC1, MYO19, FEN1, FASN, GAPDH, ATAD2, HSPE1, RPL10, NOP14, NME2, HMGA1, TUBB4B, KPNB1,
KHSRP, TRIM28, BRI3BP, TSR1, ECI2, C1QBP, MT2A, CDK1, XRCC6, MCM5, CBX3, HNRNPA1, CS, RPL26, LMNB1, CCNB1, PTBP1, PA2G4, CCT3, MRPL12, ATP5F1B, ATP5F1D, SCD, RPL18A, HSPD1,
CDCA5, SMC1A, ECT2, RANGAP1, SSRP1, SAPCD2, MTHFD2, CENPN, TUBA4A, TUBG1, RUVBL1, PRUNE2, TUBB, HMGB2, RPS16, EEF2, LMNB2, PYCR1, SORD, FKBP5, GTF3A, RPL7A, STIP1, LAD1, JPT2,
VDAC1, RPS2P5, RRM2, TOP2A, MYBL2, CCT6A, CKB, ACLY, ALDH1B1, PKM, LRPPRC, TUBA1C, RPL4, ENO1, SRM, CYCS, MCM4, CCT4, NUCLEOLIN, LSM4, PHB2, RANBP1, AMD1, HK2, HMGB1,
PRELID1, NME1, SLC7A5, GALNT7, MCM7, FDFT1, MCM3, BIRC5, SLC16A3, IPO5, MPC2, TUBA1B, XRCC5, IPO7, CYC1, FARSA, NOLC1, HSP90AB1, TIMELESS, PPP1R14B, FADS2, LRRC59, UBE2S, JPT1, RPS2,
EIF5A, TCP1, RCC1, IMPDH2, AZGP1, HSPH1, FKBP4, DEK, TMPO, NCAPG2, CSE1L, SLC1A5, RPL22L1, DHCR24, GPI, RPL27A, CDC20, EIF4A1, PPIA, ISOC2, TTLL12, ALDOA, PTMA, RPL8, LDHB,
PPA1, DDX21, PGK1, NDUFB10, UAP1, TPX2, TPI1, PAICS, EIF4G1, GSR, PGAM5, DEPDC1, RRM1, EIF4EBP1, ANLN, FADS1, ABHD2, RPS5, TK1, PCNA, MIF, MRPL3, STK39, RAN, NPM1,
HNRNPF, RPS17, KIFC1, CHPT1, RPL35A, TMEM97, PTGES3, ACSL3, PPIF, SLC25A5, NAP1L1, UCK2, SLC29A1, TYMS, FANCI, FARSB, DPP4, SMC4, RPL13A, PPM1G, ARHGAP11A, TRAP1, GINS1, PGAM1, ZWINT

Gene set: Polycomb Methylation-Independent Roles Activator GSE107781 3
Study: GSE107781
